AD-98-UM13_10uM
Homo sapiens, Harmonizome dataset NIBR DRUG-seq U2OS MoA Box Gene Expression Profiles

Dose=10uM, 1-Benzyl-5-methyl-2-piperazin-1-ylbenzimidazole, 5-HT3 Antagonists targeting HTR3B, HTR3C, HTR3D, HTR3E (Novartis, 10614626)

Link: https://pubchem.ncbi.nlm.nih.gov/compound/10614626
Set type: drug perturbation
Association: gene-drug perturbation associations by differential expression of gene following drug perturbation
Measurement: gene expression by RNA-seq

Increased expression (59):
ATP6V0B KISS1 FAU MT2A CD63 RPL31 NPC2 RPS27L UBA52 RPS17 RPS15 RPL36 C19orf33 UQCR11 ZNHIT1 NNMT POLR2L SCG5 TGM2 RPL23 UQCRQ RPL13A LAMTOR4 RPL35 RPLP2
RPS13 ATP5MG FKBP1A SSR4 RPL19 RPS24 TMSB10 RPL36A-HNRNPH2 SUN3 SAA2 LSM7 RPL28 PFDN5 RPS21 PSMA2 RPL27A RPS11 SELENOM DDTL RPL18A FAM110A MYL12B MRPL13 COX6A1 HRNR
RPS27A TIMP1 RPL37 UXT WDR45 COX6C COX7C RPL38 IKZF2

Decreased expression (50):
CALB2, KPNB1, EEF1A2, CHAC1, TMED9, EEF2, FSCN1, UBE2C, COL1A1, MDK, HNRNPA2B1, TMSB4X, SPTAN1, KRT81, TAGLN, DOHH, PKM, FKBP4, CLU, PPP2R1A, S100A10, ANXA11, AHNAK, TUBB, EIF3C,
VPS72, SRMS, HSPB1, PPM1G, TTC38, KRT75, VRK2, ATP6V0C, MYBBP1A, MRPL9, MARCKSL1, DNAJC5, TEDC1, TPI1, PDF, HNRNPAB, UCK1, ELAVL1, TAGLN2, POLR1A, SPAG7, ACAA2, PYGB, PBX3, LOC112694756
